Organism: Homo sapiens
Source: Enrichr library LINCS L1000 Chem Pert Consensus Sigs
Set type: genes differentially expressed after treatment with a drug or compound
Resource: https://maayanlab.cloud/sigcom-lincs/#/Download

Up-regulated or higher (248):
RRAS, NUDT9, SPINK1, COL4A2, VOPP1, RPA3, ACOT9, ODC1, GPX2, SORD, PRKCQ, CSTB, CLDN8, C1RL, ALOX5AP, ACSL3, SEPHS1, UAP1, CHIC2, CCL18, P4HA1, APOBEC3B, NFAT5, STAT4, NINJ1,
JUNB, NOTCH1, SPOCK1, CD93, IL7R, EFNA1, CXADR, FPR1, PTGER4, MAP1LC3B, SLC4A4, IL18RAP, PPP3CA, GLUD1, RGS1, AKR1B10, ARPP19, TXNIP, CRYM, ADRB2, FOSL2, SLC19A1, IKZF1, ADAM15, SELENOT,
SLA, PPID, PIK3R1, DDIT4, MIF, PRKCH, NDUFV2, SAMSN1, NFATC4, DLD, P2RY14, CYP4F3, GPR65, GPR183, FERMT1, COL5A2, CACNB2, MT1M, LMO4, CD9, PTPRD, PHYH, ID1, GJA1, MAD2L1,
ADD3, PRR5, ADIPOR2, PDE4D, PSMD10, ZNF207, ECI2, SLC2A10, POLR2J, SHC1, GZMA, SLC26A2, ITK, ERAP1, CD59, KDM3A, IGFBP3, BSG, CTSC, PALLD, DNAJB4, CCND2, PLOD2, LTF, MT1G,
TARP, MSRB2, CPD, DUSP2, IL2RB, TAGLN2, CSGALNACT1, RELB, CTSO, RGS2, LAMB1, BCL2A1, MMD, CAPZA2, KCNJ15, NEBL, KYNU, IDH2, LEFTY1, LITAF, CD53, APOC1, TGFBI, ALDH6A1, EIF5A,
NELL2, CKB, FAM162A, GABARAPL1, GSTO1, GCLC, CMC2, GPR171, NEFM, APOE, RBP4, AKAP7, CIB1, CLEC7A, CYBB, BBX, CRISP3, RPS5, FYB1, CCL4, AMACR, RCN1, SLC2A3, FOXO1, CCL20,
NME4, TSPAN4, COQ8A, CYTIP, SUMO3, MT1F, ID3, MXRA7, KLRK1, PGAM1, ADM, MMP1, MMP9, KLF9, FAM13A, EGR1, IL2RG, DAZAP2, CDH1, LAPTM5, IQGAP2, GAS2, AIF1, SPP1, BTG3,
CXCL8, SRC, PLA2G2A, SNAP25, CES1, LDHA, VASP, COG5, GNAI1, GPM6B, TXNDC9, CCL13, BCKDHA, AK4, CFDP1, CEACAM6, TGFBR3, TSC22D3, PFKL, KDELR1, HSPB1, STOM, ARG1, RHOC, EIF1AY,
PRKACB, SDC2, PSMB3, STAT3, ITM2C, FLNA, RHOB, NKG7, PAK1, NFATC3, GZMB, GZMH, IFRD2, TDO2, UCHL1, GYG1, SAT1, LSP1, CST7, NIPSNAP2, PARVB, LCP2, SCRG1, HCLS1, FCER1G,
NAMPT, COL5A1, F5, ADA, SRPK2, AP2B1, INHBA, CENPU, GPI, MT1X, PERP, KLRC3, NCOA1, XYLT1, QDPR, MT1E, TGFB1, PPP1CA, FCGR3B, RNF125, NDRG1, SH2D2A, ICAM1

Down-regulated or lower (247):
ABCD3, ACAD8, ADCY1, ADGRF5, ADGRG2, ADRA2A, AGL, AHR, AKAP12, ALOX15B, AMIGO2, AMOTL2, ANK2, ANOS1, AQP3, ARHGAP5, ARHGEF12, ARHGEF3, ARID1A, ARMCX1, ASCL1, ASXL2, ATP2A2, BCAM, BCAT1,
BEX1, BHLHE41, BMP7, C2, CALCA, CANX, CAPRIN2, CCND1, CD22, CD40, CDC25B, CDH11, CDH2, CDKN2C, CEBPB, CELSR2, CFD, CHAC1, CHD7, CHI3L1, CLIC5, CRABP2, CREB1, CSRP1, CTNND2,
CUTA, CX3CL1, CXCL10, CXCL14, CXCL9, CYB5R1, DAXX, DCLK1, DCX, DGKD, DHRS2, DLC1, DNAJA3, DNAJB6, DNAJC12, DOCK1, DOCK9, DPP4, DPYSL2, DRAM1, E2F5, EFEMP1, ELF5, ELOVL2, EMP2,
EMX2, EPHA2, ESR1, EXT1, FABP4, FADS1, FKBP9, FMO3, FOLR1, FOXJ3, FRZB, FUT1, FUT8, GALNT6, GDF15, GMPR, GREB1, HBD, HLA-DOB, HOMER3, HOXC6, HSPB8, IFI27, IFI44L, IL11RA,
INHBB, IRS1, ITGBL1, ITPR3, ITSN2, KAZN, KIF5B, KLK10, KLK11, KLK5, KLK6, KLK7, KLK8, KRT23, L1CAM, LAMP3, LGALS3BP, LMO2, LMO3, LPAR2, LPCAT1, LRRC17, LUC7L3, LYPD1, MAB21L1,
MAOB, MAPT, MEF2C, MEIS1, MEIS2, MGLL, MORC4, MSLN, MTRR, MUC16, MYBL1, MYBPC1, MYH11, MYLK, MYOF, NAV2, NAV3, NIT1, NLGN4X, NMNAT2, NPY1R, NUP210, OBSL1, OLFML2A, OSBPL10,
OSBPL3, OXTR, P2RX5, PAFAH1B1, PANK3, PAX5, PDZRN3, PEG10, PHKA2, PLAT, PLCB1, PLK2, PLPPR4, PNMA2, PNN, PPP1R13B, PRSS8, PSMB8, PUM3, RAPGEF5, RBM6, RBP1, RET, RFTN1, RGCC,
RHOBTB3, RNASET2, RNF43, RPS6KA2, RTN2, RUNX1, RYR1, S100A4, SAMD4A, SASH1, SCD5, SCGB2A1, SERPINA5, SERPINB5, SERPINE2, SERPING1, SERTAD2, SGCE, SLC24A3, SLC27A6, SLC30A1, SLC35E2B, SLC35G2, SLC48A1, SLC4A8,
SLC6A14, SLC6A3, SLC7A1, SMARCC2, SOX11, SOX17, SPRED2, SPRY1, SPRY4, SQLE, SSPN, ST6GALNAC5, STC2, STS, SYBU, SYNM, SYT17, TAGLN, TAP1, TCTA, TENT4A, TFAP2C, TGFBR2, THBS2, TIMP1,
TIMP2, TIMP3, TMEM176B, TNFAIP6, TNFRSF21, TNNT1, TRIB2, TRIB3, TTN, TUBB2B, UBR4, UCP2, VPS28, WASF1, WASHC5, WFDC2, WLS, WT1, ZBTB20, ZFPM2, ZNF248, ZNF83

Gene set: Medetomidine
